# CPC009 VCAP 6H-BRD-K10114046-10.0

Organism: Homo sapiens
Source: Enrichr library LINCS L1000 Chem Pert
Set type: genes differentially expressed after treatment with a drug or compound
Resource: https://clue.io/

Up-regulated or higher (15):
ARSD, BNIP3, DPY19L2P2, DYNC1LI2, GSTM3, HTR2C, HTR3A, LRP3, MMP2, NQO2, OGFRL1, PDE4DIP, PKLR, TEDC2, WASHC3

Down-regulated or lower (13):
- DAXX (death domain associated protein)
- CRB1 (crumbs cell polarity complex component 1)
- CRYGC (crystallin gamma C)
- CGGBP1 (CGG triplet repeat binding protein 1)
- CEND1 (cell cycle exit and neuronal differentiation 1)
- INVS (inversin)
- FN1 (fibronectin 1)
- CDKN2A (cyclin dependent kinase inhibitor 2A)
- FUT9 (fucosyltransferase 9)
- ICAM1 (intercellular adhesion molecule 1)
- AOAH (acyloxyacyl hydrolase)
- TFDP1 (transcription factor Dp-1)
- SUB1 (SUB1 regulator of transcription)
